TMEM240
Homo sapiens, CM4AI KOLF21J CRISPRi Gene Perturbation Atlas, Harmonizome

Up-regulated genes (283):
ABCC11, ABCG8, ACER1, ACKR3, ADAMTS12, ADH1A, AJAP1, ALG10B, AMIGO2, ANGPTL3, ANKRD65, AOC3, APOL1, APOL3, AQP1, ARHGEF10, ARMH2, ASB12, ASB18, ASCL5, ATAD3A, ATP13A4, ATP6V1F, AURKC, B3GALT1,
BBS5, BNC2, BRME1, BTBD18, BTBD19, C10orf105, C11orf16, C16orf54, C17orf107, C19orf67, C1orf141, C1orf146, C1orf162, C1orf202, C21orf140, C22orf31, C6orf52, C7, C8orf90, CAPN14, CATIP, CCDC183, CCDC68, CCNJL, CD19,
CD27, CD28, CD70, CD86, CERS3, CES2, CHADL, CIAO2B, CIITA, CLP1, CMPK2, CNGA4, CNOT8, COL6A6, CST7, CTSF, CWF19L2, CYTH2, DCBLD1, DEFB134, DMBX1, DRP2, DTX3L, DUSP13B, ELMO3,
EMCN, EP400, EPPIN, ERBB2, F7, FAM204A, FBXL22, FBXO11, FCGBP, FGF12, FGF22, FITM2, GABRB3, GALNT2, GBX1, GDPGP1, GIPC3, GIT2, GJA5, GLRX2, GLUD2, GNG13, GOLGA8K, GPHA2, GPR151,
GPRC5A, GRM3, GSDMA, GSTT2, H4C13, HBA1, HCRTR1, HCST, HES2, HES7, HLA-DMB, HSP90B1, HTR4, ID2, IL17B, ILDR2, INAFM2, JAG2, JUP, KBTBD12, KCNA7, KCNH3, KHDRBS3, KIAA1143, KIF26A,
KLHL20, KLLN, KLRD1, LAG3, LCN10, LCT, LGALS14, LGALS7B, LGR5, LGR6, LMX1B, LONRF2, LOXL4, LRP1B, LRP5, LRRC3, LRRC74B, LVRN, MAFF, MAGEA4, MAP3K7CL, MDFIC2, MEIOB, MEOX2, MINDY4,
MMP10, MMP26, MRLN, MS4A6E, MST1R, MTMR11, MUC16, MYCN, MYO16, MYO7B, MYOCOS, NECTIN4, NFE2L2, NIPA2, NOX3, NPAP1, NPIPB7, NPNT, NSG2, NTRK1, NTRK2, OAS3, OPTC, OR2A42, OR2A5,
OR52N2, OR5A1, OR5H2, OR8D4, OSBP, P2RX2, PAG1, PAGE4, PANK3, PAPOLB, PARVG, PCDHGA8, PCP4L1, PF4V1, PGBDF, PHOX2A, PIH1D2, PISD, PNLDC1, PNPLA4, PON1, PPP2CB, PRAM1, PRKCZ, PRPF40B,
PRSS55, PSD2, PXN, RAB27A, RAB36, RAG1, RAP2C, RASL11B, RBM24, RBM46, RTL9, SAMD10, SCLT1, SCRG1, SEC14L4, SERPINA10, SFTPD, SH3TC2, SLC17A8, SLC22A6, SLC25A3, SLC26A4, SLC46A1, SLC4A3, SMPDL3A,
SPG21, SPINK2, SPMIP1, SPMIP11, SPMIP9, SPPL2A, SPRR2A, SPTBN5, ST18, STAR, STOML1, TACSTD2, TAS2R46, TBC1D28, TCEANC, THPO, TIGD3, TIMD4, TMED6, TMPRSS11F, TNFAIP6, TNFRSF14, TNFRSF9, TOR1AIP2, TPPP2,
TPPP3, TRIL, TRIM38, TRIM60, TTR, TVP23C, UBE2M, UBQLNL, UCP3, UGT1A8, USF1, UTP11, VPS36, VSTM2B, VWA5B1, WDR87, WNK4, WNT9B, YME1L1, ZBED6, ZC3H11C, ZFP92, ZNF233, ZNF277, ZNF343,
ZNF442, ZNF563, ZNF575, ZNF670, ZNF700, ZNF750, ZNF816, ZP2
